# CXCL1

Organism: Homo sapiens
Source: Harmonizome dataset CM4AI KOLF21J CRISPRi Gene Perturbation Atlas
Set type: gene perturbation
Association: gene-gene perturbation associations by differential expression of gene A following perturbation of gene B
Measurement: gene expression by RNA-seq

chemokine (C-X-C motif) ligand 1 (melanoma growth stimulating activity, alpha). This antimicrobial gene encodes a member of the CXC subfamily of chemokines. The encoded protein is a secreted growth factor that signals through the G-protein coupled receptor, CXC receptor 2. This protein plays a role in inflammation and as a chemoattractant for neutrophils. Aberrant expression of this protein is associated with the growth and progression of certain tumors. A naturally occurring processed form of this protein has increased chemotactic activity. Alternate splicing results in coding and non-coding variants of this gene. A pseudogene of this gene is found on chromosome 4. [provided by RefSeq, Sep 2014] (NCBI Entrez Gene Database, 2919)

Increased expression (269):
IFI16, HAS1, OR5V1, GPR62, FCMR, SPRR2F, PDF, HLF, KCNS1, BCO1, CNGA4, HSD17B1, UBE2U, ACADL, LDHC, SIX2, LHX1, P2RY2, CLIC5, GSDMA, CAPS, RHOJ, SMIM36, CCNB3, OR10A2,
HES3, ADTRP, UPK3B, KRT23, CHRND, CNTNAP4, CHADL, SCN2B, ADAMTS9, ALOX15, FAM167A, SLC46A3, BTK, OR4D9, PDYN, SLC35G5, OR2AG1, CCL5, GJB3, OC90, LRRC63, BRICD5, CORO6, PRDM16, BMP5,
CYP27B1, KLLN, CHRNB3, RNF39, KIF2B, PLK5, OCSTAMP, DCDC2, MSC, RSPO1, TAL2, CPB1, C1orf146, C2orf80, GMFG, LCN15, RGPD1, TNFSF9, CATSPERH, RAG1, SOHLH1, ASB11, FRG2C, TAF9B, TMPRSS4,
TTR, SLC35D3, SPATA25, GPR37L1, CSAG1, GIPC3, CCDC9B, TMEM275, FAM90A12, CIMIP2A, SPATA31H1, PNMA6F, STRIT1, ADAMTSL4-AS2, H3-7, H3C3, UBE2L5, CABCOCO1, BNIP5, CSAG2, DYNAP, CFAP99, PCDHB11, GGT5, DTHD1,
PCDHA5, LIPJ, LIPK, ATP13A4, TBX20, MEP1B, NRN1, TUBA3D, CLDN2, MAGEB2, SMCP, BARX1, BARX2, CELA2A, GJD3, GJD4, LSP1, PRRT4, OVOL3, LIX1, THPO, TMEM212, KCNK9, FZD1, OLFML1,
ALDH3B1, SHOX, TBC1D26, ALOX15B, MYBPH, MT1M, RNF222, OR56B1, TMEM86A, ENTPD3, CD80, ALOXE3, DNTT, PRAP1, ABHD1, GOLGA6C, ACSM5, ZNF132, FBXO39, SYPL2, MR1, TCEA3, ERICH3, CT55, CEBPA,
CASS4, RAD51AP2, AQP8, DPRX, CLRN1, CPSF4L, FOSB, GML, SNTN, LRRC26, CXCR4, KCNA5, ISLR2, PITX3, TSSK1B, CNGB1, FXYD3, MEIG1, GRM2, EBI3, SOST, DRC1, EN2, SLC36A2, FGF6,
GCNT3, APOA1, FAIM2, PCDHA13, SPATA9, FOXP3, SAMD5, PSMA8, ST18, OTOP1, TMEM31, PGR, TMEM215, DEFB135, MMP10, SLC38A8, PGPEP1L, ANXA8, ABCA4, CALB1, ADRA2B, TSHR, FAM241A, RIBC2, TFR2,
AMOTL2, XBP1, SHKBP1, TIMM29, TTLL7, TLR2, LONP2, ANAPC10, ATMIN, KTN1, NAP1L3, AIM2, BCCIP, CUL4B, REM2, LETMD1, REV3L, SPDYE2B, SIM1, RGL1, TAS2R19, SIPA1L3, SYT6, CBFB, ZC3H12A,
MBD5, SLC25A53, PIP4K2C, C11orf65, CBR4, HSPB2, SYCP1, PRDM1, H2BC26, DENND2D, GABRB1, TMEM253, ATP6V0A4, DCST2, SERF1A, ZNF711, THOC6, SAPCD1, TMPRSS11E, OMD, PLXDC2, KDF1, ATP7B, HSPA1B, KLHL4,
RPRD1A, NFXL1, NES, NCOA3, BRIP1, TUT7, CLSTN1, C10orf88, LMNB1, FBXL15, KLC4, DOCK9, NAMPT, ITM2C, SPTAN1, MBLAC2, ZNF853, FLII, MATK

Decreased expression (121):
- SPACDR (sperm acrosome developmental regulator)
- HLA-DQB1 (major histocompatibility complex, class II, DQ beta 1)
- P2RX7 (purinergic receptor P2X 7)
- CLDN23 (claudin 23)
- CATSPERD (catsper channel auxiliary subunit delta)
- DNAH5 (dynein axonemal heavy chain 5)
- OR4D1 (olfactory receptor family 4 subfamily D member 1)
- TGFB2 (transforming growth factor beta 2)
- GJB5 (gap junction protein beta 5)
- PPEF1 (protein phosphatase with EF-hand domain 1)
- DRICH1 (aspartate rich 1)
- ARHGDIB (Rho GDP dissociation inhibitor beta)
- CLIP4 (CAP-Gly domain containing linker protein family member 4)
- FOXP2 (forkhead box P2)
- C10orf90 (chromosome 10 open reading frame 90)
- SLC16A8 (solute carrier family 16 member 8)
- SLC22A6 (solute carrier family 22 member 6)
- NWD2 (NACHT and WD repeat domain containing 2)
- GSTT2 (glutathione S-transferase theta 2 (gene/pseudogene))
- VSX1 (visual system homeobox 1)
- CHTF8 (chromosome transmission fidelity factor 8)
- WFDC13 (WAP four-disulfide core domain 13)
- LONRF2 (LON peptidase N-terminal domain and ring finger 2)
- LRRIQ4 (leucine rich repeats and IQ motif containing 4)
- PTH2 (parathyroid hormone 2)
- RAD21L1 (RAD21 cohesin complex component like 1)
- CFP (complement factor properdin)
- CFAP61 (cilia and flagella associated protein 61)
- PLAAT4 (phospholipase A and acyltransferase 4)
- INPP1 (inositol polyphosphate-1-phosphatase)
- KLK14 (kallikrein related peptidase 14)
- SMIM12 (small integral membrane protein 12)
- PLN (phospholamban)
- GABRR2 (gamma-aminobutyric acid type A receptor subunit rho2)
- ALOX12B (arachidonate 12-lipoxygenase, 12R type)
- SMPD3 (sphingomyelin phosphodiesterase 3)
- PF4 (platelet factor 4)
- SLC17A5 (solute carrier family 17 member 5)
- PJVK (pejvakin)
- ANKMY1 (ankyrin repeat and MYND domain containing 1)
- TAF12 (TATA-box binding protein associated factor 12)
- NHP2 (NHP2 ribonucleoprotein)
- HMGB3 (high mobility group box 3)
- ABCD3 (ATP binding cassette subfamily D member 3)
- CMSS1 (cms1 ribosomal small subunit homolog)
- IFI30 (IFI30 lysosomal thiol reductase)
- HNRNPA0 (heterogeneous nuclear ribonucleoprotein A0)
- METTL3 (methyltransferase 3, N6-adenosine-methyltransferase complex catalytic subunit)
- CIAO2A (cytosolic iron-sulfur assembly component 2A)
- MBD3 (methyl-CpG binding domain protein 3)
- CEP85L (centrosomal protein 85L)
- SLC2A8 (solute carrier family 2 member 8)
- C2 (complement C2)
- HDDC3 (HD domain containing 3)
- FOXN2 (forkhead box N2)
- LPAR6 (lysophosphatidic acid receptor 6)
- EPSTI1 (epithelial stromal interaction 1)
- PIP5K1A (phosphatidylinositol-4-phosphate 5-kinase type 1 alpha)
- GRN (granulin precursor)
- RASL12 (RAS like family 12)
- KIAA0930 (KIAA0930)
- TSLIG3C (tRNA splicing ligase complex subunit 3C)
- IDH1 (isocitrate dehydrogenase (NADP(+)) 1)
- GAA (alpha glucosidase)
- ZNF649 (zinc finger protein 649)
- PSMA7 (proteasome 20S subunit alpha 7)
- SKAP1 (src kinase associated phosphoprotein 1)
- KCP (kielin cysteine rich BMP regulator)
- SLC24A1 (solute carrier family 24 member 1)
- DOC2B (double C2 domain beta)
- FAM162A (family with sequence similarity 162 member A)
- UPF3B (UPF3B regulator of nonsense mediated mRNA decay)
- FKBP5 (FKBP prolyl isomerase 5)
- PABIR2 (PABIR family member 2)
- BICD2 (BICD cargo adaptor 2)
- UQCRC1 (ubiquinol-cytochrome c reductase core protein 1)
- COX7B (cytochrome c oxidase subunit 7B)
- AK6 (adenylate kinase 6)
- TTC17 (tetratricopeptide repeat domain 17)
- APOL2 (apolipoprotein L2)
- ZMAT2 (zinc finger matrin-type 2)
- LDB2 (LIM domain binding 2)
- USP42 (ubiquitin specific peptidase 42)
- PPCS (phosphopantothenoylcysteine synthetase)
- RPL6 (ribosomal protein L6)
- NXT1 (nuclear transport factor 2 like export factor 1)
- ZNF33A (zinc finger protein 33A)
- ABCC8 (ATP binding cassette subfamily C member 8)
- ALG14 (ALG14 UDP-N-acetylglucosaminyltransferase subunit)
- ARMC10 (armadillo repeat containing 10)
- PLEKHM1 (pleckstrin homology and RUN domain containing M1)
- STYXL1 (serine/threonine/tyrosine interacting like 1)
- SLC39A1 (solute carrier family 39 member 1)
- DENND5A (DENN domain containing 5A)
- TP53 (tumor protein p53)
- BLACAT1 (BLACAT1 overlapping LEMD1 locus)
- PKIG (cAMP-dependent protein kinase inhibitor gamma)
- ZNF852 (zinc finger protein 852)
- RWDD1 (RWD domain containing 1)
- CLPP (caseinolytic mitochondrial matrix peptidase proteolytic subunit)
- LIMA1 (LIM domain and actin binding 1)
- RRAGC (Ras related GTP binding C)
- CRYGD (crystallin gamma D)
- WSB2 (WD repeat and SOCS box containing 2)
- RPL19 (ribosomal protein L19)
- CRLF3 (cytokine receptor like factor 3)
- RLF (RLF zinc finger)
- XPO6 (exportin 6)
- ZNF888 (zinc finger protein 888)
- EPHX2 (epoxide hydrolase 2)
- PEX14 (peroxisomal biogenesis factor 14)
- MARCKS (myristoylated alanine rich protein kinase C substrate)
- ZNF772 (zinc finger protein 772)
- DGKZ (diacylglycerol kinase zeta)
- AURKAIP1 (aurora kinase A interacting protein 1)
- IL1RAPL1 (interleukin 1 receptor accessory protein like 1)
- ZNF579 (zinc finger protein 579)
- ACSF3 (acyl-CoA synthetase family member 3)
- CMTM8 (CKLF like MARVEL transmembrane domain containing 8)
- PDCD11 (programmed cell death 11)
- RPS20 (ribosomal protein S20)
